Organism: Homo sapiens
Source: Harmonizome dataset Tahoe Therapeutics Tahoe 100M Perturbation Atlas
Set type: drug perturbation
Association: gene-drug perturbation associations by differential expression of gene following drug perturbation
Measurement: gene expression by RNA-seq

Increased expression (100):
CRIM1, MSN, UACA, PLOD2, MYH9, SMAD3, AXL, PCBP2, EIF4G2, ARHGAP26, WDR43, TNIP1, LUC7L3, PPP1R15A, PABPC1, HIVEP2, EEF2, HNRNPA1, HSP90AB1, RNF145, PICALM, ZFP36, NPM1, KTN1, APLP2,
HUWE1, CCNL1, SHB, SFPQ, PUM2, ITGA2, BRD2, RND3, POTEF, ASCC3, TPM3, KMT2E, RUNX1, RPL3, UBR5, RASA2, FAM107B, PCM1, SRRM2, VMP1, ADAM17, TNS1, ZNF638, TGM2, ZSWIM6,
NUP58, LRPPRC, CNOT1, KDM2A, ARIH1, MED13, REV3L, AKAP13, RBM25, NFKBIA, SUPT6H, PALM2AKAP2, CORO1C, FAT1, ECPAS, PSME4, ANKRD11, ECT2, DSCAM, WAC, GPRC5A, FTH1, EIF5, TOP1, COPA,
FMNL2, MAFK, GLS2, ZFC3H1, USP47, CUL3, EEF1A1, CSNK1A1, HNRNPC, ACTN1, RICTOR, TSC22D2, RNPS1, UBA6, POLR2A, BTBD10, P4HB, CKAP5, GIGYF2, BRD4, RB1CC1, SUPT5H, DHX15, SLC2A3, SEPTIN9

Decreased expression (100):
- TMSB10 (thymosin beta 10)
- GAPDH (glyceraldehyde-3-phosphate dehydrogenase)
- PDE4D (phosphodiesterase 4D)
- TPT1 (tumor protein, translationally-controlled 1)
- VIM (vimentin)
- ACTG1 (actin gamma 1)
- HSPA5 (heat shock protein family A (Hsp70) member 5)
- EIF1 (eukaryotic translation initiation factor 1)
- IGFBP4 (insulin like growth factor binding protein 4)
- AKR1C2 (aldo-keto reductase family 1 member C2)
- ANXA2 (annexin A2)
- RPS24 (ribosomal protein S24)
- NDRG1 (N-myc downstream regulated 1)
- S100A6 (S100 calcium binding protein A6)
- KRT81 (keratin 81)
- FTL (ferritin light chain)
- CD55 (CD55 molecule (Cromer blood group))
- RPS16 (ribosomal protein S16)
- NCOA7 (nuclear receptor coactivator 7)
- STAT1 (signal transducer and activator of transcription 1)
- MT2A (metallothionein 2A)
- PAPPA (pappalysin 1)
- S100A10 (S100 calcium binding protein A10)
- RPLP1 (ribosomal protein lateral stalk subunit P1)
- RNF213 (ring finger protein 213)
- RPL35A (ribosomal protein L35a)
- RPL23 (ribosomal protein L23)
- CA12 (carbonic anhydrase 12)
- ATP1B1 (ATPase Na+/K+ transporting subunit beta 1)
- AHNAK (AHNAK nucleoprotein)
- EXT1 (exostosin glycosyltransferase 1)
- PTMA (prothymosin alpha)
- BTG1 (BTG anti-proliferation factor 1)
- RPS19 (ribosomal protein S19)
- OSMR (oncostatin M receptor)
- AUTS2 (activator of transcription and developmental regulator AUTS2)
- LDHA (lactate dehydrogenase A)
- PTGS2 (prostaglandin-endoperoxide synthase 2)
- RPS27A (ribosomal protein S27a)
- RPL12 (ribosomal protein L12)
- RPL26 (ribosomal protein L26)
- SOD2 (superoxide dismutase 2)
- RPS13 (ribosomal protein S13)
- SLC38A1 (solute carrier family 38 member 1)
- IGFBP3 (insulin like growth factor binding protein 3)
- TM4SF1 (transmembrane 4 L six family member 1)
- KLF6 (KLF transcription factor 6)
- ALDH1A1 (aldehyde dehydrogenase 1 family member A1)
- ANXA4 (annexin A4)
- SERPINE1 (serpin family E member 1)
- VCL (vinculin)
- CSGALNACT1 (chondroitin sulfate N-acetylgalactosaminyltransferase 1)
- AHNAK2 (AHNAK nucleoprotein 2)
- RPLP0 (ribosomal protein lateral stalk subunit P0)
- IFI6 (interferon alpha inducible protein 6)
- ZBTB20 (zinc finger and BTB domain containing 20)
- PGK1 (phosphoglycerate kinase 1)
- ARL6IP1 (ARL6 interacting reticulophagy regulator 1)
- TMSB4X (thymosin beta 4 X-linked)
- RPS8 (ribosomal protein S8)
- RPL19 (ribosomal protein L19)
- SEMA4B (semaphorin 4B)
- RPL38 (ribosomal protein L38)
- ALCAM (activated leukocyte cell adhesion molecule)
- EGFR (epidermal growth factor receptor)
- PARP14 (poly(ADP-ribose) polymerase family member 14)
- SLC35F3 (solute carrier family 35 member F3)
- RPL7A (ribosomal protein L7a)
- YWHAE (tyrosine 3-monooxygenase/tryptophan 5-monooxygenase activation protein epsilon)
- RPL31 (ribosomal protein L31)
- RRBP1 (ribosome binding protein 1)
- RIGI (RNA sensor RIG-I)
- SLC25A37 (solute carrier family 25 member 37)
- TPM4 (tropomyosin 4)
- ZMYND8 (zinc finger MYND-type containing 8)
- RPL34 (ribosomal protein L34)
- BZW1 (basic leucine zipper and W2 domains 1)
- ATG7 (autophagy related 7)
- SP100 (SP100 nuclear body protein)
- HLA-B (major histocompatibility complex, class I, B)
- RPL36A (ribosomal protein L36a)
- BASP1 (brain abundant membrane attached signal protein 1)
- IFIT3 (interferon induced protein with tetratricopeptide repeats 3)
- VDAC1 (voltage dependent anion channel 1)
- ERN1 (endoplasmic reticulum to nucleus signaling 1)
- ABCC3 (ATP binding cassette subfamily C member 3)
- RPL37A (ribosomal protein L37a)
- MYL12A (myosin light chain 12A)
- DIAPH2 (diaphanous related formin 2)
- IER3 (immediate early response 3)
- RPL9 (ribosomal protein L9)
- RPS11 (ribosomal protein S11)
- HIF1A (hypoxia inducible factor 1 subunit alpha)
- HLA-E (major histocompatibility complex, class I, E)
- HDLBP (high density lipoprotein binding protein)
- MT1X (metallothionein 1X)
- RPS25 (ribosomal protein S25)
- COXFA4L3 (cytochrome c oxidase associated subunit FA4L3)
- SERPINB9 (serpin family B member 9)
- RPS6 (ribosomal protein S6)

Gene list: Cloxacillin (sodium)_A549
Cloxacillin (sodium) perturbation in A549 cell line (Tahoe Therapeutics)
